AF-06-AY37_0.01uM
Homo sapiens, Harmonizome dataset NIBR DRUG-seq U2OS MoA Box Gene Expression Profiles

Dose=0.01uM, 3-(1,2,3,4-Tetrahydro-carbazol-9-yl)-propionic acid (Novartis, 778449)

Link: https://pubchem.ncbi.nlm.nih.gov/compound/778449
Set type: drug perturbation
Association: gene-drug perturbation associations by differential expression of gene following drug perturbation
Measurement: gene expression by RNA-seq

Increased expression (20):
- NONO (non-POU domain containing octamer binding)
- EIF3H (eukaryotic translation initiation factor 3 subunit H)
- DHRS2 (dehydrogenase/reductase 2)
- DHPS (deoxyhypusine synthase)
- RNASEK (ribonuclease K)
- RPL8 (ribosomal protein L8)
- MYL6 (myosin light chain 6)
- NT5DC2 (5'-nucleotidase domain containing 2)
- RPS11 (ribosomal protein S11)
- SF3B6 (splicing factor 3b subunit 6)
- PDIA4 (protein disulfide isomerase family A member 4)
- FSTL3 (follistatin like 3)
- FBXW5 (F-box and WD repeat domain containing 5)
- MRPL37 (mitochondrial ribosomal protein L37)
- TNNT1 (troponin T1, slow skeletal type)
- CTNNBL1 (catenin beta like 1)
- RPS15 (ribosomal protein S15)
- RBM3 (RNA binding motif protein 3)
- PPDPF (pancreatic progenitor cell differentiation and proliferation factor)
- ARF6 (ARF GTPase 6)

Decreased expression (5):
KIF4A IER3IP1 FYRD1 NSD1 EPS15
